Set: CRCGN012_HEPG2_24H:M18
Species: Homo sapiens
Database: Harmonizome dataset Carcinogenome Chemical Perturbation Carcinogenicity Signatures
Description: 2,2',5,5'-tetrachlorobenzidine 1.25 um perturbation at 24 h in HEPG2 (Carcinogenome)
Set type: small molecule perturbation
Association: gene-small molecule perturbation associations by differential expression of gene following small molecule perturbation
Measurement: gene expression by L1000 assay

Increased expression (26):
PNKP, NOSIP, LAGE3, E2F2, CIAO3, STIMATE, PPARG, NOTCH1, AMDHD2, UBQLN2, CLPX, ATP11B, TIAM1, LYN, ABHD6, LCN2, EPN2, IDE, XPNPEP1, SATB1, RB1, IKBKE, H2BC12, IKZF1, TBXA2R,
CEP57

Decreased expression (23):
CCNB2, ADI1, SLC7A5, HSD17B11, KDM3A, GDF15, VAT1, SLC35F2, PLEKHJ1, IARS2, PDHX, MAPK13, MTA1, DSG2, TLCD3A, MAP4K4, ZMIZ1, STMN1, CD58, HLA-DMA, OXA1L, FIS1, CDC20
